Gene set: Cnfy Toxin-Induced Yersinia Pseudotuberculosis GSE98802 2
Species: Mus musculus
Database: Enrichr library RNAseq Automatic GEO Signatures Mouse
Study: GSE98802
Set type: genes differentially expressed between conditions of a GEO RNA-seq study

Up-regulated or higher (250):
Abca1, Actn1, Adam19, Adam8, Adamts2, Adamts6, Adgrd1, Aebp1, AI607873, AI661453, Amotl2, Antxr1, Apbb1ip, Arhgap9, Arhgef1, Arrb2, Atf6b, Atp8b4, Baiap2l1, Bcl3, Bgn, Bicc1, Bin2, Birc3, C1ra,
C3, C4b, Ccdc80, Ccdc88b, Ccn2, Ccn5, Ccr2, Ccr5, Cd177, Cd274, Cdh5, Celsr1, Cerk, Cfh, Cherp, Chpf, Ckap4, Clic4, Col12a1, Col16a1, Col18a1, Col1a1, Col1a2, Col3a1, Col4a1,
Col4a2, Col5a1, Col5a2, Cpne2, Creb3l1, Crispld2, Csf2rb, Csf2rb2, Ctsk, Cxcl16, Cyth4, Dab2, Dock4, Dock6, Dpp9, Dse, Dst, Dtx4, Duox2, Ednra, Lbp, Eif4g3, Eln, Emilin1, Eng,
Fbln5, Fgfr1, Fmnl1, Fmnl2, Fndc3b, Fry, Fstl1, Fxyd5, Fyb1, Galnt2, Gatm, Ggt5, Gja1, Gpr153, Gpr176, Gpx3, Grb10, Grk5, H13, H2-Q7, H2-T7, H2ac25, H6pd, Heg1, Hhipl1,
Hip1, Hyou1, Icam1, Ifi211, Ifitm3, Igfbp4, Igfbp5, Il10ra, Il6ra, Il6st, Itga2b, Itgax, Itgb2, Itgb3, Itsn1, Jade2, Jaml, Kirrel1, Lama4, Lamb1, Lamc1, Lcp2, Lgi2, Lgmn, LHFP,
Loxl1, Lpcat2, Lrp1, Lrrc4, Lrrk1, Ly6e, Lyn, Lyst, Lyve1, Man2a2, Med13l, Medag, Mmp14, Mmp19, Mmp2, Mpeg1, Mrc2, Mx1, Mycbp2, Myh10, Myo1f, Myo9b, Myof, Ncor2, Nfasc,
Nfkb2, Nfkbiz, Nlrc5, Nod1, Notch2, Sf1, Olfml2b, Osmr, P2rx7, Pakap, Pcdhga10, Pdgfra, Pglyrp1, Phlda1, Piezo1, Pik3r5, Pilra, Pim1, Pla2r1, Plekho2, Plet1, Plod1, Plod2, Plod3, Plxna1,
Pmepa1, Ppfibp1, Prelp, Prpf19, Ptges, Rab3il1, Rasa3, Rasa4, Rhbdf2, Rnf150, Rnf213, Runx1, S100a11, Scara5, Scarf2, Scube1, Sema4c, Serpinh1, Sfrp1, Sh3pxd2b, Shank3, Siglec1, Siglece, Sirpa, Slc11a1,
Slc7a2, Slfn5, Slit3, Slpi, Smap2, Smoc2, Sned1, Sntb2, Sod3, Xdh, Spon1, Srgap2, Ssh2, Stab1, Stat1, Ston1, Stxbp1, Sulf1, Sulf2, Svep1, Tap1, Tbc1d2b, Tcirg1, Tcof1, Tead4,
Tenm3, Tgfb1, Tgfbr2, Tgfbr3, Tgm2, Tgtp2, Thbs1, Themis2, Tln2, Tmem131, Tmem176b, Tmem214, Tnfaip2, Tnfrsf1b, Trim25, Trim65, Trpm2, Vars1, Vipr2, Vsir, Wasf2, Wdfy3, Xbp1, Ywhag, Zyx

Down-regulated or lower (250):
Casp3, Clic5, Akr1c12, Cyb5a, Ociad2, Tmigd1, Scamp1, Cxcr4, Ppp2r3a, Snx4, Pgrmc1, Ms4a1, Akr1c13, Cept1, Sult1b1, Cyp2c65, Ugt2b34, Ugt8a, Hkdc1, Yipf4, Lmbrd1, Ghitm, Nceh1, Gsdme, Cox5a,
Plekha8, Chp1, Fuca2, Zc3h6, Cdc50b, Clrn3, Mpp1, Me2, Slc26a3, Dbt, Cisd1, Sgpl1, mt-Co1, Nr5a2, Prelid2, Tstd1, Cisd3, Pfdn1, Pals2, Tgoln1, Ncoa4, Ces2e, Tmem117, Sack1b, Atp2b1,
Slc35f5, Aldh1a7, Tm7sf3, Riok3, Rundc3b, Mapk6, Aldob, CH25-588N10.2, Psd3, Ces2d-ps, Ndufa1, Atp5mj, Mier3, GM28048, Gm28661, Slc44a1, Acad11, Fam20b, Fam149b, mt-Co3, Pde5a, Fbxo8, Ndufs1, Nudt4, Stk17b,
Map2k6, Ppp2ca, Plekhb2, Agmo, Gclm, Ugt2b35, Fam162a, Ahcy, Hpgd, Pisd, Stam2, Mpc1, Cxadr, Zfp24, Slc25a40, Slc4a7, Ugt2b5, Akr1c19, Mier1, Ugt1a7c, Aqp11, Cdc14a, Ptgr2, Endod1, Mtrnr2l7,
Uqcr10, Cyp2j6, Mat2b, Tspan12, Crip1, Ugp2, Sult1c2, Mdh1, Nudt7, Bpnt1, Fndc5, Rtn4, Ppm1a, Adk, Acsl3, Chchd3, Abcg2, Gm13340, Lin7c, Ccl28, Arpp19, Sppl2a, Maoa, Trp53inp1, Abcd3,
Retreg1, Oaz1, Spryd7, Zfand6, Ndufv2, Il15, Ndfip2, Tst, Wdfy1, Bag4, Rfk, Higd1a, Cab39l, Ccdc107, Slc5a8, Rnft1, Dennd1b, Mkrn1, Gpx4, H1f0, Prkaa2, Sepsecs, Slc10a2, Cbr1, Suclg2,
Rgs5, Mmut, Atg12, 4930522L14Rik, Gm11512, BC031181, Slc16a1, Hadhb, Bche, Fahd1, Thumpd3, Lgals3, Rgs13, Dsc3, Cox5b-ps, Slc26a2, Pdhb, Ndufa12, Rnf32, Cox6b1, Nxt2, Sult1d1, Gprin3, Bag1, Sema3c,
Dpyd, Ocln, Nipsnap2, Dlat, Map2k1, Aicda, Dram2, Mgst3, Gipc2, Chpt1, Tex9, 4932414N04Rik, Ctso, Ca1, Slc10a5, Hint3, Cyb5b, Lhfpl2, Ipmk, Tor1aip2, Usp53, Sdcbp2, Slc25a24, Slc30a4, Nadk,
Siral2, Ppp1cb, Trak2, Lclat1, Slc9a2, Cdkn2b, Ugt2b36, Ccl20, Sar1b, Adh5, Iars2, Ndufb4, Akr1c14, Fau, Ralgps2, Fabp2, Slc25a13, Ca13, Uqcrfs1, Rgs17, Cyp3a13, Dpp4, Aktip, Plscr2, Acat1,
Chmp4c, Fundc1, Brd10, Btnl5-ps, Arf6, Chrm2, Sec23a, Gid8, Btnl6, Qpct, H2bc4, Coa5, Mecom, Ndufaf1, Mocs2, Csnk2a1, Vdac3, Ppa2, Ugdh, Atp8a1, Ndufb11, Ube2g1, Irf6, Rtca, Mgst1
